Organism: Homo sapiens
Source: Harmonizome dataset LINCS L1000 CMAP CRISPR Knockout Consensus Signatures
Set type: gene perturbation
Association: gene-gene associations by differential expression of gene A following perturbation of gene B
Measurement: gene expression by L1000 assay

Increased expression (249):
IGFBP2, CYP1B1, NIBAN1, PRR7, P3H2, AKR7A2, LGR5, DHCR24, IFRD2, LRIG1, GNG11, KYNU, AQP3, OLFM4, BHLHE41, PMP22, PPP1R13B, LOXL1, PPP1R3C, KRAS, IL7R, AMIGO2, ABCC4, BIN1, PDLIM4,
NUP85, NNMT, DDAH1, FKBP10, IGFBP1, EFNB2, FBP1, MEIS2, PSPH, GCA, DIPK1A, LRRC17, BASP1, PRKCA, SLC7A8, COL1A2, ALCAM, CXCL5, RNASE6, EHD2, NQO1, COL6A3, COL3A1, BCAT2, TFPI2,
ACP5, SCAND1, TSPYL5, RTN1, CPM, PAK1IP1, ZBTB18, TMEM158, KCNE4, COPS7A, SLC38A6, AGRN, GAREM1, CHMP4A, NTS, ADI1, CCL20, EPHX1, LIMCH1, NBL1, GNA11, ZIC1, NELL1, NACC2, SLCO1B3,
NEFH, MGAM, HOMER2, LYZ, CLGN, CXCL14, ESR1, DPP4, CRISPLD2, TGFBI, SLC47A1, CHI3L1, KIAA0930, PITX3, WT1, PNMA2, SOCS1, APH1A, PRUNE2, HDAC4, PACSIN3, NUSAP1, FARP1, MYH2, TNFRSF1A,
ECHS1, SLC22A3, USP22, NUCKS1, AHSG, ACSM3, DES, TSPAN4, ZNF423, TRIM16, EXT1, ZBTB16, CD1E, CSGALNACT1, PLA2G7, COL5A1, CCNF, PRR16, S100A6, CDC42EP3, RGL1, RHOBTB1, ACTN1, NBPF10, AGT,
SNCA, EFEMP1, TSPO, CNPY3, SLCO3A1, KRT15, MYOF, PLEKHA5, PLPP3, APOM, MYBPC2, SLC4A4, SLC25A13, HMGB2, CSF2RB, IL7, CD320, ENO3, MSLN, POGLUT2, RYR1, TNNI2, CDR2L, THOC6, LYPD1,
SYNM, DLK1, CPS1, ELN, CEP55, NEO1, MYH1, FZD2, CRP, MRTO4, PPP2R5E, ARID4A, AFP, SOX9, NAV2, MOCOS, SVIL, SLC5A6, GALNT7, ABCC3, MMP12, KAZN, LGALS3, CSRP1, CDC42BPB,
TCN1, CTSZ, LSM5, PKM, SPINK1, TM4SF1, BANF1, EIF5B, TXLNA, TBL1X, NXN, PIR, ARFGAP2, ENAH, SEMA3C, SKIC2, RRBP1, ALDH4A1, DYNC1LI2, SLC17A3, LYN, FGL1, FBLN1, FJX1, XPNPEP1,
AOPEP, ALDH3B1, EPHA4, DPYD, HLA-DQA1, ACTG2, CTBP2, EPB41L1, MNAT1, PPM1H, AK4, NECTIN3, SRM, IPO9, TNFSF13, ATP2B1, STEAP3, PBX1, RRAS2, MTG1, SLC37A4, PRKCI, SULT1C2, TNFAIP8, AP1M2,
TNFAIP2, TEX30, GPX2, NLGN4X, FCER1A, GATAD2A, NPY, TBC1D16, BBOX1, NOTCH2, MAP3K5, ROBO1, NADK, CLEC10A, PIPOX, GPC1, INTS3, APOB, LIFR, MYL1, METRN, LMNB2, TTC28, HSD11B1

Decreased expression (250):
STK10, GNAS, IFI27, CA2, MX1, BTG3, PROM1, HOPX, IFI44L, BEX4, CXCL8, TSPAN13, CD200, FGF9, DUSP5, CXCL13, ID2, IFITM1, HTATIP2, SELENOP, FAM30A, CLDND1, NRN1, SAT1, DNAJB9,
IFIT1, EFHD1, SERPINA5, SERPING1, SCGB2A2, ZG16, MIR22HG, OAS2, RSAD2, SELL, SERTAD2, ADM, CEACAM7, TCTA, SEPTIN6, KLHL24, CLCA1, ATF3, MAP1LC3B, ITM2C, EMP1, SERPINA3, HILPDA, RGCC, ISG15,
HSPA6, EDN3, DMTF1, DEFB1, NPM1, SLC26A3, SNRK, RANBP9, PLK1, SLC46A3, MPHOSPH8, RFC5, SERPINB9, CEACAM1, CCND2, ARHGEF6, ZNF107, GSTA4, S100A14, CHP1, RADX, RDX, DDIT3, MSX1, BAALC,
KLF6, CXCL2, MGST3, ZC3HAV1, CEACAM5, SPON1, CXCL10, MS4A12, INHBB, GBP2, MT1E, GTF2H2B, SRSF5, STK17A, PCMTD2, GUCA2A, DHRS9, IVNS1ABP, MCM2, ID3, CLCA4, CALCOCO2, SLC35G2, SCD5, PIGP,
HACD3, NFKBIE, ADH1B, ASS1, EIF1, PCK1, RAB9A, EPCAM, CLIC4, CA4, OCRL, GTF2B, CLDN7, RHOH, SPINK2, SORL1, TRIM22, WIF1, GPSM3, CCNG1, GALNT12, OAS3, POU2AF1, NPIPB3, RAB11FIP1,
CTNNA1, HOXA1, PMAIP1, RSRP1, RNF44, FBXW7, KLF4, BACH1, LMO2, CAMK2N1, ZNF83, PGF, PAX5, DNAJA1, EZR, COX7A1, GDE1, MXI1, FRS2, EAPP, ORC6, CANX, KDM7A, ENPP2, MARF1,
CXCR4, ATP6V1A, SLC30A1, ANKRD28, RCN2, MELK, IKZF1, RPS5, SLC38A2, GSTO1, DCTN4, RAB1A, PLA2G2A, CDCA4, IL6, IGF2BP3, ERAP2, BLNK, MBOAT7, BAZ2A, EGR1, PLIN2, SERPINA1, VAMP5, AHCYL2,
ISG20, SH3GLB1, TJP2, ADAM19, ZMYM5, RBM5, HK2, NCOA4, OAS1, HSPA8, OSBPL2, YPEL5, CD59, RUFY2, JAM3, TSPAN7, COX5A, CYP26B1, KLF10, GMFG, USPL1, SLC2A5, TNFSF10, REEP1, GAB1,
SCP2, ATP5F1C, LYPLA1, RUNX3, VPS28, IL1R2, PTK2, VPS37B, ABCA8, ZNF207, ZNF117, HAPLN1, AQP1, ZFP36L2, ATG3, SERINC1, TMEM135, PNISR, ENTPD1, STX12, FEZ1, CLIC3, ME2, KLF9, MAPK13,
XAF1, FAM3C, CD27, FAR2, DUSP14, INHBA, ARHGAP44, CD99, MUC5B, IFIT2, PDHA1, TMSB15A, CCR7, LPXN, ISCU, RREB1, GSTP1, ITGAL, ZNF195, CKS2, ARL6IP5, CEP68, CEACAM6, CALHM2, XIC

Set: SLC38A5
solute carrier family 38, member 5. The protein encoded by this gene is a system N sodium-coupled amino acid transporter. The encoded protein transports glutamine, asparagine, histidine, serine, alanine, and glycine across the cell membrane, but does not transport charged amino acids, imino acids, or N-alkylated amino acids. Alternative splicing results in multiple transcript variants, but the full-length nature of some of these variants has not been determined. [provided by RefSeq, Aug 2013] (NCBI Entrez Gene Database, 92745)
Link: https://ncbi.nlm.nih.gov/gene/92745
